CRCGN016_MCF10A.WT.HP_24H:K13
Homo sapiens, Harmonizome dataset Carcinogenome Chemical Perturbation Carcinogenicity Signatures

1,2-dibromo-3-chloropropane 99.3 um perturbation at 24 h in MCF10A.WT.HP (Carcinogenome)

Set type: small molecule perturbation
Association: gene-small molecule perturbation associations by differential expression of gene following small molecule perturbation
Measurement: gene expression by L1000 assay

Increased expression (13):
- MMP1 (matrix metallopeptidase 1)
- WASF3 (WASP family member 3)
- DCUN1D4 (defective in cullin neddylation 1 domain containing 4)
- PSMD10 (proteasome 26S subunit, non-ATPase 10)
- AGR2 (anterior gradient 2, protein disulphide isomerase family member)
- BACE2 (beta-secretase 2)
- GNA15 (G protein subunit alpha 15)
- PDIA5 (protein disulfide isomerase family A member 5)
- RPP40 (ribonuclease P/MRP subunit p40)
- DMAC2L (distal membrane arm assembly component 2 like)
- CASP7 (caspase 7)
- TBXA2R (thromboxane A2 receptor)
- LSM2 (LSM2 homolog, U6 small nuclear RNA and mRNA degradation associated)

Decreased expression (27):
PRPF4 BASP1 KRT14 OXA1L TEX10 TOPBP1 SGK1 GDF15 CDK5RAP2 FAIM ACAA1 DUSP6 FKBP15 ANXA2 SUPV3L1 DRC4 POLE3 ARID4B BSPRY ALAD MAP6D1 RNF31 DEF6 HDHD3 SLC31A2
CCNDBP1 SLC31A1
